Gene set: LJP006 MCF10A 24H-ZSTK-474-3.33
Species: Homo sapiens
Database: Enrichr library LINCS L1000 Chem Pert
Set type: genes differentially expressed after treatment with a drug or compound
Resource: https://clue.io/

Up-regulated or higher (122):
- ADIRF (adipogenesis regulatory factor)
- AHNAK (AHNAK nucleoprotein)
- AHR (aryl hydrocarbon receptor)
- ANKRD36B (ankyrin repeat domain 36B)
- ANXA4 (annexin A4)
- AOX1 (aldehyde oxidase 1)
- APOD (apolipoprotein D)
- ARL6IP5 (ARF like GTPase 6 interacting protein 5)
- ARMCX1 (armadillo repeat containing X-linked 1)
- ARMCX2 (armadillo repeat containing X-linked 2)
- ATP9A (ATPase phospholipid transporting 9A)
- BCL6 (BCL6 transcription repressor)
- BNIP3L (BCL2 interacting protein 3 like)
- BTG1 (BTG anti-proliferation factor 1)
- C1QA (complement C1q A chain)
- C1R (complement C1r)
- CAPN1 (calpain 1)
- CBLB (Cbl proto-oncogene B)
- CCNA1 (cyclin A1)
- CCNG2 (cyclin G2)
- CELF2 (CUGBP Elav-like family member 2)
- CHRDL1 (chordin like 1)
- CLDN10 (claudin 10)
- CP (ceruloplasmin)
- CRABP2 (cellular retinoic acid binding protein 2)
- CREBL2 (cAMP responsive element binding protein like 2)
- CTSD (cathepsin D)
- CYP4B1 (cytochrome P450 family 4 subfamily B member 1)
- DCN (decorin)
- DEPP1 (DEPP autophagy regulator 1)
- DEPTOR (DEP domain containing MTOR interacting protein)
- ELF3 (E74 like ETS transcription factor 3)
- ENPP2 (ectonucleotide pyrophosphatase/phosphodiesterase 2)
- EPS8 (EGFR pathway substrate 8, signaling adaptor)
- F13A1 (coagulation factor XIII A chain)
- FBLN1 (fibulin 1)
- FCGRT (Fc gamma receptor and transporter)
- FN1 (fibronectin 1)
- FOXO1 (forkhead box O1)
- GAA (alpha glucosidase)
- GAS1 (growth arrest specific 1)
- GM2A (ganglioside GM2 activator)
- GPNMB (glycoprotein nmb)
- GSN (gelsolin)
- GSTZ1 (glutathione S-transferase zeta 1)
- GULP1 (GULP PTB domain containing engulfment adaptor 1)
- GUSB (glucuronidase beta)
- H2AC25 (H2A clustered histone 25)
- HLA-DQA1 (major histocompatibility complex, class II, DQ alpha 1)
- HLA-E (major histocompatibility complex, class I, E)
- IDS (iduronate 2-sulfatase)
- IFITM1 (interferon induced transmembrane protein 1)
- IFITM2 (interferon induced transmembrane protein 2)
- IGFBP6 (insulin like growth factor binding protein 6)
- IGFBP7 (insulin like growth factor binding protein 7)
- IL13RA1 (interleukin 13 receptor subunit alpha 1)
- ITGB4 (integrin subunit beta 4)
- KDM3A (lysine demethylase 3A)
- LAGE3 (L antigen family member 3)
- LAMP2 (lysosome associated membrane protein 2)
- LDOC1 (LDOC1 regulator of NFKB signaling)
- LTBP2 (latent transforming growth factor beta binding protein 2)
- LTBP3 (latent transforming growth factor beta binding protein 3)
- LXN (latexin)
- MAN1C1 (mannosidase alpha class 1C member 1)
- MKNK2 (MAPK interacting serine/threonine kinase 2)
- MME (membrane metalloendopeptidase)
- MT1F (metallothionein 1F)
- MT1G (metallothionein 1G)
- MT1X (metallothionein 1X)
- MUC1 (mucin 1, cell surface associated)
- NBEA (neurobeachin)
- NDRG1 (N-myc downstream regulated 1)
- NOP53 (NOP53 ribosome biogenesis factor)
- ORAI3 (ORAI calcium release-activated calcium modulator 3)
- OSBPL10 (oxysterol binding protein like 10)
- P4HTM (prolyl 4-hydroxylase, transmembrane)
- PBXIP1 (PBX homeobox interacting protein 1)
- PCMTD2 (protein-L-isoaspartate (D-aspartate) O-methyltransferase domain containing 2)
- PDGFRA (platelet derived growth factor receptor alpha)
- PLCB1 (phospholipase C beta 1)
- PNKP (polynucleotide kinase 3'-phosphatase)
- PNRC1 (proline rich nuclear receptor coactivator 1)
- POLD4 (DNA polymerase delta 4, accessory subunit)
- PRAF2 (PRA1 domain family member 2)
- PROM1 (prominin 1)
- PTGIS (prostaglandin I2 synthase)
- PTPN13 (protein tyrosine phosphatase non-receptor type 13)
- PXDN (peroxidasin)
- RAB40B (RAB40B, member RAS oncogene family)
- RARRES1 (retinoic acid receptor responder 1)
- RARRES2 (retinoic acid receptor responder 2)
- RGCC (regulator of cell cycle)
- RIPOR2 (RHO family interacting cell polarization regulator 2)
- RNASET2 (ribonuclease T2)
- RRAS (RAS related)
- SEL1L3 (SEL1L family member 3)
- SELENOP (selenoprotein P)
- SLC34A2 (solute carrier family 34 member 2)
- SOX4 (SRY-box transcription factor 4)
- SPATA20 (spermatogenesis associated 20)
- SPINT1 (serine peptidase inhibitor, Kunitz type 1)
- TCEAL4 (transcription elongation factor A like 4)
- TFPI (tissue factor pathway inhibitor)
- TFPI2 (tissue factor pathway inhibitor 2)
- TGFBR2 (transforming growth factor beta receptor 2)
- TLE5 (TLE family member 5, transcriptional modulator)
- TMSB15A (thymosin beta 15A)
- TPBG (trophoblast glycoprotein)
- TPP1 (tripeptidyl peptidase 1)
- TRAF5 (TNF receptor associated factor 5)
- TRIM22 (tripartite motif containing 22)
- TRIM8 (tripartite motif containing 8)
- TSC22D3 (TSC22 domain family member 3)
- TXNIP (thioredoxin interacting protein)
- VAT1 (vesicle amine transport 1)
- VCAN (versican)
- WDR13 (WD repeat domain 13)
- WDR45 (WD repeat domain 45)
- WDTC1 (WD and tetratricopeptide repeats 1)
- YPEL5 (yippee like 5)
- ZNF91 (zinc finger protein 91)

Down-regulated or lower (81):
ANP32E ATP1B1 AURKA AURKB BCL2A1 BHLHE41 BIRC5 BLMH BUB1 C11orf24 CACYBP CCNA2 CCNB2 CCNF CD24 CDC20 CDC6 CDK1 CEACAM1 CENPA CENPN CEP55 CKS2 COTL1 CXCL1
CXCL8 CYB561 CYCS DBF4 DHX29 ELF5 FEN1 FGFR3 FOSL1 FOXM1 GABBR2 GAL GBP1 GLIPR1 HMGCS1 IL1RN KIF20A LBR LEF1 LTF MALL MAP7 MCM10 MOCS2 MYBL2
NEK2 NIBAN1 NOP56 NRG1 ODC1 PARP2 PBK PHGDH PLK1 POLB PPP1R3C PRC1 PSAT1 RAE1 RCAN1 RFC5 RRS1 SDF2L1 SHCBP1 SORD SPINK5 TACC3 TFAM TFF3 TIMM17A
TPX2 TRIP13 TSPAN8 TUBB2A TUBB4B UBE2S
